# Oxaprozin_SNU-1

Organism: Homo sapiens
Source: Harmonizome dataset Tahoe Therapeutics Tahoe 100M Perturbation Atlas
Set type: drug perturbation
Association: gene-drug perturbation associations by differential expression of gene following drug perturbation
Measurement: gene expression by RNA-seq

Oxaprozin perturbation in SNU-1 cell line (Tahoe Therapeutics)

Increased expression (100):
GAPDH, PTMA, SCD, ADAM10, ERO1A, TMSB4X, LDHA, GOLGA4, PABPC1, EIF4A2, PGK1, S100A6, EEF2, NFAT5, HSPA5, ITGB1, ENO1, DLG1, ARL4C, TXNRD1, HSP90B1, JMJD1C, VCL, ZFAND3, ZNF292,
GARS1, ACTG1, MINDY2, RPS6, PKM, LOC112694756, RPLP0, IBTK, HSP90AB1, TPT1, GBE1, DSTN, RBPJ, TXNIP, GPHN, EZR, SERPINB1, NAP1L1, EIF1, HSPD1, SETD5, SBF2, KPNB1, MAP3K2, PPP3CA,
RNF145, UBC, COG5, CITED2, DSCAM, CYP51A1, SLC38A2, NCOR1, AHNAK, P4HA1, PPP2R2A, RBM25, P4HB, SMCHD1, UBE2D3, TMEM41B, NKTR, WDR43, MTHFD1L, EFNA5, ECPAS, RAB1A, DUSP4, USP34, RBM39,
SET, HNRNPU, ARID2, HNRNPA1, ROCK1, DIAPH2, BNIP3L, INPP4B, CALM2, EIF4A1, VMP1, HSPA9, RTN4, HSP90AA1, ANKRD12, MON2, PFN1, NBAS, MTDH, EVI5, ACBD3, VPS13B, COPB1, B2M, HM13

Decreased expression (100):
NAV2, PDE4B, TTC28, FOXP1, INTS6, CPED1, GLI3, MYO5C, CENPE, SMC4, ALDH1A2, HNRNPA2B1, SCLT1, DIAPH3, RFC3, TMSB10, RCOR1, GSE1, PDE7B, UBAP2, CENPF, SLC1A3, SSBP2, EPB41L2, MKI67,
EPC2, NAB1, ASPM, PRC1, SACK1D, GALNT10, TJP1, LMO7, VIM, DUSP6, POLH, GLS2, CDK5RAP2, KIF18B, SERPINE1, AEBP2, CEP112, HP1BP3, SH3TC2, RRM2, ANLN, RAD51B, HMGB1, APLF, TPX2,
KIF11, PRUNE2, WWOX, G2E3, CXCL8, SGMS2, LAMA4, PPM1L, PUM2, BCL2, DNMBP, COX7C, HMGB2, MAML2, LACTB, MLLT10, KIF4A, BABAM2, BMP10, GLI2, RPL23, FANCI, FER1L6, MTCL2, TOP2A,
SLC2A3, CEP128, NOCT, GTSE1, DHFR, DEPDC1B, EZH2, EXOC4, MELTF, SRSF7, KIF15, CDK1, MICAL3, ADAMTS6, LOC102724023, CRTC3, MELK, CFAP44, SLC5A3, BUB1, RTF1, FN1, EMP1, CENPK, BAZ1B
